Set: BC-22-RZ85_0.01uM
Species: Homo sapiens
Database: Harmonizome dataset NIBR DRUG-seq U2OS MoA Box Gene Expression Profiles
Description: Dose=0.01uM, n,n-Bis(1,3-benzodioxol-5-ylmethyl)-1-butyl-2,4-diphenyl-1h-imidazole-5-methanamine, C5a Antagonists targeting C5AR1 (Novartis, 10210160)
Link: https://pubchem.ncbi.nlm.nih.gov/compound/10210160
Set type: drug perturbation
Association: gene-drug perturbation associations by differential expression of gene following drug perturbation
Measurement: gene expression by RNA-seq

Decreased expression (7):
PPP5C, GADD45GIP1, DOK1, PHF5A, MEN1, FAM110A, BCL7C
